Organism: Mus musculus (genes given as human orthologs)
Source: Harmonizome dataset RummaGEO Gene Perturbation Signatures
Set type: gene perturbation
Association: gene-gene perturbation associations by differential expression of genes across RNA-seq samples from NCBI GEO
Measurement: gene expression by RNA-seq

Increased expression (302):
ZNF326 GALM TMEM64 TCF24 ADGRL1 KIRREL1 CD5 CLCF1 RGS14 MOGAT2 VCF1 PWWP2B SOCS2 INAFM1 GRIFIN PIGZ MAPK13 XK NHSL2 PRKCA SYTL1 PDHA1 IFT81 INKA2 NCOA3
CREG1 CNKSR3 PPP4R1 KRT80 CD81 DCST2 DDC DGLUCY GTF2A2 TMEM80 SNAP47 ENPEP UBXN11 SIRAL1 DEUP1 PITX1 FLT3LG TIAM1 SH2D4B TLR5 CNST PLXNA1 LMAN1L MEI4 ANKRD33B
PLXND1 ADAMTS3 TASP1 PRKAR1B FAM81A SH3BP4 RUNX1 PLEKHA8 ADPGK AMPD1 ASS1 EPHB6 WFDC2 NEDD4L ZDHHC23 ALOX5 ADGRE1 SYP VILL GNG12 PIP5K1B IQCF5 TMEM164 MYO6 PTK2
JUP IGSF9 BRPF3 NREP NACAD SH3PXD2A KIF13A INPP5F STARD9 BTK DDX43 PIP5KL1 ATN1 SIMC1 TESC GPRC5A SLC9D1 ARHGEF2 DISP1 PLEKHG2 NAV1 FSIP1 PHTF2 ANKRD22 CORO2B
SEPTIN1 PCSK1 PADI3 PARD6G EARS2 GORASP1 ARF3 FBXO33 GPR162 SLC39A13 MIF4GD PHC3 AMOTL1 CRISP1 PRDM16 ANKRD24 CRACD GGACT GPC1 MPST DHRS9 PTGIR RERE PARD3B TMEM176A
SBF2 HAP1 HMCN2 CACNB4 IL33R PLEKHA7 TMTC4 B4GALT4 ELFN1 NFIX CD4 TMEM176B DHX34 SLC67A1 DST CUL3 NRGN CTDSPL SAP25 IGFBP7 USP27X ALDH2 LRP1 ECM1 SLC25A23
SIAH3 PLAUR HSPA12A STC1 CDHR3 CCDC9B SORCS2 PRKAG2 ITIH5 KRT10 ID1 RREB1 PIP5K1C SBK1 SAMD13 TNFRSF18 SCRIB TNFRSF25 IGSF23 ESPN LAMA5 SKI IZUMO1R DOK4 ADCY6
ADK PICK1 FAM221A ADAM15 RNPEPL1 ATP13A2 GYPC SPRY1 NPRL3 HNRNPLL FSD1L ENO2 ST3GAL2 TRIM2 EXT1 GRIN2D APOBEC2 GLDC GAB2 ACVR1C TEAD1 MUC3A ATP11A MPZL3 PPP1R13B
GATA3 IL9R DAP3 SEMA3D TMEM273 MAPK8 MBD1 QSER1 MCU PRRT2 SV2B SOCS3 NOL4L CCDC126 CNPY1 ZBTB7B LGMN ADARB1 MTMR3 RARG VANGL2 MTX2 ZNF483 TRIM9 LRGUK
HTR1B ST8SIA6 STXBP6 DNAJB14 CRADD EPCIP ETV1 GALNT10 PTPN7 GATA1 P2RX7 LRRC66 TMEM154 PDLIM4 ZNF641 DAB2IP SCMH1 ZNRF3 PFKFB4 SYK RALGDS GABRR2 CACNA1C LAMTOR2 SYNPO2
SLC36A4 TMPRSS9 AHCYL2 ELAVL4 ADPRHL1 RCBTB1 SLC22A3 KCTD17 SEPTIN8 TULP4 CKB EEIG1 ZNF467 TRIB2 USP6NL CXXC5 DNAJC27 TNFRSF4 PIK3R2 SQOR NHLRC1 DCTN6 TESK1 ADAMTSL4 POLG
LRRN4 PTPDC1 ABCF2 RAPSN AFAP1 USP33 CCR8 TSPAN32 PTOV1 XXYLT1 LPCAT1 LZTS3 AMPD3 CDH24 ESRRB BMP7 MLLT6 CEP85L FNDC8 SDC3 DDR1 PROS1 SMAD2 MLEC LHFPL1
SLC7A8 IGF1R

Decreased expression (323):
ABCB9, ACOT11, ACSF2, ACTG1, ADAM8, AFDN, AGL, AHNAK, AKNA, ANXA4, AP3S1, APOBEC3H, APPL2, ARFGEF3, ARHGEF25, ARID5A, ARL11, ARMCX1, ATF6, ATP2A1, ATP4A, ATP8B4, B3GNT5, B4GALNT1, B4GALT7,
BAIAP3, BATF3, BCL2L2, BEND4, BFSP2, BIN1, BIVM, BNIP3L, CABLES1, CALHM5, CALHM6, CASZ1, CCDC40, CCL27, CCR3, CD160, CD19, CD244, CD48, CD72, CD79B, CD8A, CD93, CD96, CEMIP2,
CEND1, CEP126, CEP250, CERCAM, CFAP57, CGRRF1, CHCHD5, CHST11, CLEC4F, CLTA, CMTM7, CNRIP1, CRACDL, CREB1, CRELD1, CRTAM, CRYZ, CSNK1A1, CST7, CTNNBIP1, CTSC, CTSW, CUZD1, CX3CR1, CXCR6,
CYSLTR2, DAPK2, DEGS1, DENND3, DENND4A, DESI1, DHRS7, DIPK2A, DISC1, DKKL1, DMWD, DNAJB6, DNAJC1, DNAJC15, DOCK6, DOK7, DPEP1, DPEP2, DSE, DYNLT5, DZANK1, ECH1, EFCAB6, EFEMP2, EFHD2,
EIF2A, ELOVL7, EMILIN2, ERG, ERICH1, EVI2A, EXOC6, F2RL1, FAM117A, FAM117B, FAM174B, FAM241A, FBXW7, FGF23, FHL2, FKBP1B, FLOT1, FNDC3B, FNDC4, FRMD4A, FXYD7, GABARAPL1, GALNT3, GARIN3, GCH1,
GCM2, GCNT2, GDF11, GNA13, GNAT2, GNG2, GNPTAB, GNPTG, GOLIM4, GPR55, GPR75, GSAP, GSN, GZMM, H1-0, HAAO, HADHA, HIP1, HIP1R, HOPX, IGFBP6, IGSF10, IL12RB2, IL18, IL18RAP,
INHA, INSL6, ISG15, ITGAD, JAK3, JCHAIN, JDP2, KIF3C, KIF5C, KLF8, LAG3, LAMB3, LCK, LGALS3, LGALS3BP, LIMK1, LIN28B, LRP12, LRRC4B, LRRK1, LRRK2, LTBP3, LTK, LY6G5B, MAP3K4,
MARCHF3, MCOLN2, MCTP2, MED12L, MEGF11, MTMR1, MVB12B, MX1, MYLK3, MYO18B, MYO1F, MYO7A, MYRIP, NAPSA, NCALD, NCF4, NKG7, NMRK1, NPTN, NSMAF, NUDT22, NUMBL, OAS3, OGFRL1, OPTN,
ORAI3, OSTF1, P2RY14, PANX1, PARP16, PDE4A, PDE7A, PGGHG, PGLYRP1, PGM2L1, PIGQ, PIK3AP1, PIM2, PIR, PKP2, PLAC8, PLCD1, PLCG2, PLD2, PLEK, PLEKHA2, PLEKHM3, PLIN2, PLOD2, PLTP,
PLXDC2, POGLUT2, POM121L2, PPARG, PPP3CC, PROM2, PRR13, PRR36, PRR5, PRSS16, PSMB10, PVRIG, RAB27B, RAB39B, RAB8A, RENBP, REPS1, REXO2, RILPL2, RNF130, RNF135, RNF43, RNPEP, RPS6KC1, RRP12,
S100A10, SAMD9L, SCPEP1, SCRT1, SEC24D, SEMA4F, SERP2, SH2B1, SH2D5, SIRT3, SLA2, SLAMF7, SLC25A53, SLC2A6, SLC30A9, SLC35G1, SLC39A4, SLC39A6, SLC41A2, SLC45A1, SLK, SMIM3, SMPDL3B, SNAI3, SNTB2,
SNX10, SOAT2, SOS2, SPOCD1, SRGAP3, SRXN1, SS18, SSR3, STAC2, STK32C, STN1, STX11, SUSD3, SYCP2L, SYNGR3, SYTL3, TASL, TBC1D1, TBC1D2B, THEMIS, THTPA, TIGIT, TIMP3, TMED5, TMEM126A,
TMEM169, TMEM171, TMEM205, TMEM51, TNFSF10, TNNI3, TOR1A, TRABD, TREX1, TRIM13, TRPC1, TSPAN2, TSPAN5, TTC39C, TUFT1, UCHL1, UNC93B1, UPP1, USP11, VMP1, VSIG10L, ZC2HC1A, ZCCHC18

Set: GSE129772_2_v_3_runx3_mouse
wt effector cd8 positive cell lymphocyte vs mazrko runx3ko effector cd8 positive cell mazr/runx3 ko lymphocyte (RummaGEO, )
Study: GSE129772
Link: https://rummageo.com/term-search?q=GSE129772
